Organism: Homo sapiens
Source: Harmonizome dataset CM4AI KOLF21J CRISPRi Gene Perturbation Atlas
Set type: gene perturbation
Association: gene-gene perturbation associations by differential expression of gene A following perturbation of gene B
Measurement: gene expression by RNA-seq

Increased expression (204):
PDE6C, CYP4A11, PAX3, PAX4, LYVE1, ASB10, GABRA6, PBOV1, SHCBP1L, PGBDF, SSTR1, PCDHB7, SLC5A8, SDR9C7, SPINK6, CABP4, SCGB3A1, MAGEA3, PRSS41, CELA3B, GNAT1, GMFG, ZC2HC1B, ICAM2, ASCL1,
STOML3, GPR179, TCN1, KCNK16, PF4V1, SOST, DHRS9, RNASE7, SHH, NPIPA3, TBATA, KRT78, ATP2A1, PRR29, ARSH, RNASE9, PPP1R3G, COL20A1, SPDYE8, RHCG, SMLR1, ADRB3, HSPA6, DOK2, OR52E5,
UGT2B7, CIMIP2C, HTRA4, CYP21A2, GPX6, RPS21-DT, AKAIN1, UBE2L5, TMEM270, H2BC3, PMIS2, DERPC, MCHR1, HTR3B, GATA1, MAG, DSG1, TNFRSF19, TUBA3E, HBA2, P2RY4, WEE2, SLCO1B3, ANXA10, GOLGA7B,
TLR6, CLEC6A, MOV10L1, LRRC71, MS4A13, SLC12A3, OR2L2, C1QL4, KLRF1, CFHR3, TGM7, DMRT3, PHGR1, FOXF2, NIPAL4, WFDC9, GOLGA6A, KLF2, CYP1A1, GLOD5, IL27, CPSF4L, IL25, SPANXC, KCNS2,
HPGDS, GRK1, LMX1B, CH25H, NPHS2, DRD5, NKX6-2, B4GALNT2, PLA2G12B, AGAP2, B4GALNT1, ASTL, EPGN, PLA1A, SOSTDC1, MOS, GSC2, P2RX2, CYP26B1, CHI3L1, OR52K1, SCGB1D2, URAD, PCDHGA2, LMX1A,
TGM6, DBX2, GCNT3, WDFY4, OR52N1, GPER1, DCAF8L2, ROM1, PHACTR3, APOL6, APOL3, GCM2, TRPM5, GALNT15, CRTAM, CCDC166, SLC34A3, TMPRSS13, AGR3, NPY2R, AKR1B10, TMEM132D, NUTM2F, TFAP2A, DRC7,
ZP1, GABRD, MB, PLA2G4D, PRSS57, TSPAN32, CMTM5, COL4A6, B3GNT4, OR52P1, HERC6, MISFA, AP4S1, SLC30A1, TMED3, DSCAML1, PPP4R3B, IQCC, YWHAQ, ZSWIM3, LPCAT4, TMOD4, ABCG5, GREM1, LOX,
NHS, PLXDC2, MIA, GLUD2, GMPS, EPB41L5, MBTPS2, LTN1, DNAH12, DDX55, GON4L, BICDL2, PRDM10, ADAMTS15, HSPH1, PLCD4, RABGAP1, PABPC1, PLEKHG5, MAF, ZNF883, FAM78A, ATG14, CKMT2, PRADC1,
EXOSC9, MAGI2, CCDC82, PEG10

Decreased expression (93):
CHMP7, TRADD, WFDC8, KLF4, UCN, SLC5A1, CD19, PAX6, EDN1, FABP12, AVP, DDX53, MIXL1, SMCO3, DNAH8, THEM6, GRHL3, TMPRSS11F, PEAK3, ROPN1B, SIM1, F5, KCNA2, BEST2, PGLYRP1,
NXPE1, PCDHB10, TRIM7, CTAGE9, AKR7A3, LOC390937, NSMCE1, FOXP3, RHOXF1, KRABD3, TENT5C, HAGH, SLC28A1, CD300A, SLC15A1, BRF2, ZNF770, FAM222B, TSPAN16, PRODH, C16orf46, TFB2M, ABCD1, YJEFN3, ADPRS,
PLCZ1, ANXA2, SPMIP6, JAG2, PYCARD, SLC9B1, EML1, UBAP2, GREM2, NLRP10, PUSL1, GBX2, CEP15, MAX, ZNF410, DGKE, NOPCHAP1, STAR, REV3L, ADIPOR1, GABRR3, MST1R, VPREB3, FSCN3, GPR146,
BCL11B, TSTD2, MTG1, VMA12, SIRT4, DDIT3, KANK2, HNRNPAB, PURB, HVCN1, ABI3BP, PYGO1, FTCDNL1, OFD1, TMEM63B, OXA1L, ORAI2, LRP4

Gene list: SPG7
spastic paraplegia 7 (pure and complicated autosomal recessive). This gene encodes a mitochondrial metalloprotease protein that is a member of the AAA family. Members of this protein family share an ATPase domain and have roles in diverse cellular processes including membrane trafficking, intracellular motility, organelle biogenesis, protein folding, and proteolysis. Mutations in this gene cause autosomal recessive spastic paraplegia 7. Two transcript variants encoding distinct isoforms have been identified. [provided by RefSeq, Mar 2014] (NCBI Entrez Gene Database, 6687)
